# CPC014 ASC 24H-BRD-K40175214-10.0

Organism: Homo sapiens
Source: Enrichr library LINCS L1000 Chem Pert
Set type: genes differentially expressed after treatment with a drug or compound
Resource: https://clue.io/

Up-regulated or higher (53):
- ADCY3 (adenylate cyclase 3)
- AGRN (agrin)
- AKR1C1 (aldo-keto reductase family 1 member C1)
- APOBR (apolipoprotein B receptor)
- APOF (apolipoprotein F)
- ARID1A (AT-rich interaction domain 1A)
- ARL2BP (ARF like GTPase 2 binding protein)
- ASIP (agouti signaling protein)
- ATF4 (activating transcription factor 4)
- ATP6V0E1 (ATPase H+ transporting V0 subunit e1)
- ATP6V1F (ATPase H+ transporting V1 subunit F)
- BBS10 (Bardet-Biedl syndrome 10)
- BIN3-IT1 (BIN3 intronic transcript 1)
- BLNK (B cell linker)
- BLOC1S1 (biogenesis of lysosomal organelles complex 1 subunit 1)
- BMP7 (bone morphogenetic protein 7)
- BTN3A2 (butyrophilin subfamily 3 member A2)
- CD40 (CD40 molecule)
- CDC14B (cell division cycle 14B)
- CNTN2 (contactin 2)
- COMMD4 (COMM domain containing 4)
- DHRS2 (dehydrogenase/reductase 2)
- GAD2 (glutamate decarboxylase 2)
- GLO1 (glyoxalase I)
- GNB1L (G protein subunit beta 1 like)
- GOLPH3L (golgi phosphoprotein 3 like)
- GPATCH8 (G-patch domain containing 8)
- GREM2 (gremlin 2, DAN family BMP antagonist)
- HESX1 (HESX homeobox 1)
- HPCAL4 (hippocalcin like 4)
- ICAM3 (intercellular adhesion molecule 3)
- ILRUN (inflammation and lipid regulator with UBA-like and NBR1-like domains)
- KCNAB1 (potassium voltage-gated channel subfamily A regulatory beta subunit 1)
- KIAA0753 (KIAA0753)
- MAT2A (methionine adenosyltransferase 2A)
- MFSD1 (major facilitator superfamily domain containing 1)
- MPC2 (mitochondrial pyruvate carrier 2)
- NR0B1 (nuclear receptor subfamily 0 group B member 1)
- NR0B2 (nuclear receptor subfamily 0 group B member 2)
- NRSN2 (neurensin 2)
- NTRK2 (neurotrophic receptor tyrosine kinase 2)
- OGFRL1 (opioid growth factor receptor like 1)
- PMM2 (phosphomannomutase 2)
- PPP1CA (protein phosphatase 1 catalytic subunit alpha)
- PTPN6 (protein tyrosine phosphatase non-receptor type 6)
- RTL8C (retrotransposon Gag like 8C)
- SKP1 (S-phase kinase associated protein 1)
- SMC1A (structural maintenance of chromosomes 1A)
- SYK (spleen associated tyrosine kinase)
- TAPBPL (TAP binding protein like)
- TMEM94 (transmembrane protein 94)
- ZSCAN5A (zinc finger and SCAN domain containing 5A)
- ZSWIM1 (zinc finger SWIM-type containing 1)

Down-regulated or lower (91):
- CNOT4 (CCR4-NOT transcription complex subunit 4)
- NKAPD1 (NKAP domain containing 1)
- CD55 (CD55 molecule (Cromer blood group))
- ERAL1 (Era like 12S mitochondrial rRNA chaperone 1)
- CASKIN2 (CASK interacting protein 2)
- MNAT1 (MNAT1 component of CDK activating kinase)
- GHR (growth hormone receptor)
- STIMATE (STIM activating enhancer)
- POLD4 (DNA polymerase delta 4, accessory subunit)
- ASCL1 (achaete-scute family bHLH transcription factor 1)
- TARBP1 (tRNA guanosine 2 -O-methyltransferase TARBP1)
- EED (embryonic ectoderm development)
- PIGF (phosphatidylinositol glycan anchor biosynthesis class F)
- HNRNPA3 (heterogeneous nuclear ribonucleoprotein A3)
- DOCK6 (dedicator of cytokinesis 6)
- TCP11L1 (t-complex 11 like 1)
- OR2B2 (olfactory receptor family 2 subfamily B member 2)
- ZZEF1 (zinc finger ZZ-type and EF-hand domain containing 1)
- H2BC5 (H2B clustered histone 5)
- GADD45B (growth arrest and DNA damage inducible beta)
- EXT1 (exostosin glycosyltransferase 1)
- CDC14B (cell division cycle 14B)
- BIN1 (bridging integrator 1)
- CREBBP (CREB binding lysine acetyltransferase)
- CYP2W1 (cytochrome P450 family 2 subfamily W member 1)
- HNRNPL (heterogeneous nuclear ribonucleoprotein L)
- ZP2 (zona pellucida glycoprotein 2)
- YJU2 (YJU2 splicing factor homolog)
- DFFB (DNA fragmentation factor subunit beta)
- ADH5 (alcohol dehydrogenase 5 (class III), chi polypeptide)
- PTPN21 (protein tyrosine phosphatase non-receptor type 21)
- ARHGAP33 (Rho GTPase activating protein 33)
- FLJ42627 (uncharacterized LOC645644)
- BAHCC1 (BAH domain and coiled-coil containing 1)
- GRN (granulin precursor)
- ARFGAP1 (ARF GTPase activating protein 1)
- IGF1R (insulin like growth factor 1 receptor)
- NOS2 (nitric oxide synthase 2)
- ZSCAN12 (zinc finger and SCAN domain containing 12)
- SNCA (synuclein alpha)
- APMAP (adipocyte plasma membrane associated protein)
- LOX (lysyl oxidase)
- HBB (hemoglobin subunit beta)
- JMJD7 (jumonji domain containing 7)
- C1orf56 (chromosome 1 open reading frame 56)
- HLA-DRA (major histocompatibility complex, class II, DR alpha)
- ANKRA2 (ankyrin repeat family A member 2)
- ZNHIT2 (zinc finger HIT-type containing 2)
- CAP2 (cyclase associated actin cytoskeleton regulatory protein 2)
- ZNF79 (zinc finger protein 79)
- RPAP1 (RNA polymerase II associated protein 1)
- ELAVL4 (ELAV like RNA binding protein 4)
- CPD (carboxypeptidase D)
- DHRS9 (dehydrogenase/reductase 9)
- CLEC7A (C-type lectin domain containing 7A)
- ADCY2 (adenylate cyclase 2)
- ASF1A (anti-silencing function 1A histone chaperone)
- ZNF783 (zinc finger protein 783)
- ENPP1 (ectonucleotide pyrophosphatase/phosphodiesterase 1)
- PECR (peroxisomal trans-2-enoyl-CoA reductase)
- ARHGAP35 (Rho GTPase activating protein 35)
- AKAP9 (A-kinase anchoring protein 9)
- BCL6 (BCL6 transcription repressor)
- SHC1 (SHC adaptor protein 1)
- MAIP1 (matrix AAA peptidase interacting protein 1)
- PIK3C2B (phosphatidylinositol-4-phosphate 3-kinase catalytic subunit type 2 beta)
- APC2 (APC regulator of Wnt signaling pathway 2)
- MAPK9 (mitogen-activated protein kinase 9)
- HLA-B (major histocompatibility complex, class I, B)
- EIF5A (eukaryotic translation initiation factor 5A)
- ARHGAP32 (Rho GTPase activating protein 32)
- ZNHIT6 (zinc finger HIT-type containing 6)
- RBM15B (RNA binding motif protein 15B)
- GNAT1 (G protein subunit alpha transducin 1)
- RRP8 (ribosomal RNA processing 8)
- FDFT1 (farnesyl-diphosphate farnesyltransferase 1)
- FOLH1 (folate hydrolase 1)
- ZSCAN16 (zinc finger and SCAN domain containing 16)
- TMEM230 (transmembrane protein 230)
- ISYNA1 (inositol-3-phosphate synthase 1)
- ASRGL1 (asparaginase and isoaspartyl peptidase 1)
- BAD (BCL2 associated agonist of cell death)
- ZYX (zyxin)
- ZC3H7B (zinc finger CCCH-type containing 7B)
- JUN (Jun proto-oncogene, AP-1 transcription factor subunit)
- RETREG2 (reticulophagy regulator family member 2)
- TMEM109 (transmembrane protein 109)
- DNAJB1 (DnaJ heat shock protein family (Hsp40) member B1)
- CACNA1I (calcium voltage-gated channel subunit alpha1 I)
- ZNHIT3 (zinc finger HIT-type containing 3)
- ANXA11 (annexin A11)
